# CRCGN014_HEPG2_24H:A19

Organism: Homo sapiens
Source: Harmonizome dataset Carcinogenome Chemical Perturbation Carcinogenicity Signatures
Set type: small molecule perturbation
Association: gene-small molecule perturbation associations by differential expression of gene following small molecule perturbation
Measurement: gene expression by L1000 assay

chlorpropamide 39.8 um perturbation at 24 h in HEPG2 (Carcinogenome)

Increased expression (30):
MLLT11, ADGRE5, CXCL2, CBR3, ABCC5, NUDT9, KLHL21, CIAO3, NFATC4, IDE, CDPF1, BZW2, HLA-DRA, E2F2, RRAGA, TIAM1, BIRC2, RPS26, HEBP1, NUP85, CNPY3, ZNF589, BAX, CASP10, SLC17A9,
TRAM2, MAPKAPK5, LPGAT1, TCEAL4, DCUN1D4

Decreased expression (30):
LDHD, ST6GALNAC2, IARS2, PPP2R5E, DNM1L, TRIB3, SLC7A5, DNAJA3, CDC20, CNDP2, CCNB2, HERPUD1, YME1L1, OXA1L, FGFR4, CRK, CA4, SUPV3L1, LYRM2, OLFML2A, CTNNAL1, LARP6, CA2, TRIM56, GNAS,
COG7, RPS6KA1, ATP6V1D, LSM5, MS4A12
